# Cdk/Crk-Inhibitor

Organism: Homo sapiens
Source: Enrichr library LINCS L1000 Chem Pert Consensus Sigs
Set type: genes differentially expressed after treatment with a drug or compound
Resource: https://maayanlab.cloud/sigcom-lincs/#/Download

Up-regulated or higher (246):
ABCC4, ACOT13, ADAM9, ADAMTS1, ADD3, ADH1B, ADK, AGA, AIDA, AKR1C1, AKR1C2, AKR1C3, ALDH1A2, ALDH5A1, ALOX15B, ALOX5, AMIGO2, AMMECR1, ANXA1, APOBEC3G, APOD, AQP3, ASNS, ATF3, ATP6V0B,
BCAP31, BSG, BTG2, C4BPA, C5AR1, C7, CADM1, CAMP, CCL20, CCL4, CCN1, CD3D, CD48, CD52, CD59, CD69, CD9, CDC45, CDH6, CETN3, CFD, CHGB, CHMP4A, CLC, CNPY3,
COG5, COL4A5, COL7A1, COLEC12, COMT, CPM, CREBL2, CREM, CSNK1A1, CSTA, CTNNAL1, CTSC, CTTN, CXADR, CXCL10, CXCL13, CXCL2, CYB5A, CYBA, CYP1B1, CYP4B1, DDOST, DEFA4, DNASE2, DNM1,
DNM1L, DSTN, DUSP1, EGFL6, EGR1, EGR3, EIF5A, EMP3, EPCAM, EPHX1, ERCC1, FABP6, FBLN1, FGG, FIBP, FLNA, FLRT3, FNDC3B, FOLR1, FOS, FOSB, FOXF1, FOXF2, FST, FTH1,
FXYD3, G6PD, GADD45B, GALNT12, GANAB, GPI, GPM6A, GPNMB, GYPC, HACD1, HEXA, HGF, HLA-C, HMG20B, HMGN5, HPGD, HPRT1, ID1, ID3, IDO1, IER3, IFITM1, IGFBP2, IGLL1, IKBKE,
IL1A, IL1R1, IL7R, INA, ITGAV, ITGB5, ITK, JUNB, KCNJ15, KCNK3, KCNS3, KMO, KRT5, LAMP3, LBH, LCK, LEF1, LGALS3, LGALS3BP, LITAF, LMO4, LPL, LPXN, LTB, LTBP1,
LTF, LUM, LYN, LYPLA1, MAGEA3, MAGEA6, MAGT1, MAOA, MCUR1, MEA1, MECOM, MEIS1, MEIS2, MMP19, MMP9, MRPS16, MS4A1, MSRA, NDUFB2, NGRN, NR1H2, NR2F1, NR4A1, NR4A2, NTS,
ODC1, OLR1, PAICS, PCOLCE2, PDLIM1, PDXK, PGD, PLBD1, PLD3, PRAME, PRDX4, PRKAR2B, PRSS21, PSMB9, PTCH1, RANBP1, REEP5, RELB, ROBO1, RPN2, RRAS, RUBCNL, SCARB2, SCGB1A1, SEL1L3,
SEMA3A, SEMA3C, SEMA5A, SERHL2, SERPING1, SFTPA2, SFTPC, SFTPD, SLC34A2, SLC39A8, SLCO3A1, SLPI, SMYD2, SMYD3, SSBP2, SSR1, SSR4, TAGLN2, TBX2, TCL1A, TFDP2, TFRC, TGFB1, TGFBI, TLE5,
TMEM134, TMEM14B, TOMM34, TPGS2, TPM1, TPM4, TRMT2B, TRPV2, TSC22D1, TSPAN13, TXNIP, UFD1, UPK1B, UXS1, VAMP7, VAV3, VBP1, VTCN1, WFDC1, WWC2, ZNF331

Down-regulated or lower (249):
CDC42EP3, HLF, MT1E, SHOC2, DNTTIP2, WDR59, PTGER4, SERTAD2, GEMIN4, MAFB, PER2, GOLPH3L, TAF5, MED17, CHRNA1, PEG10, NUP50, NGDN, EFNA1, RET, CDK7, TCN1, RNMT, F2RL1, YY1AP1,
BAG5, FMO5, DYRK1A, PIK3C2B, HGD, PGF, IMPA1, GCH1, DUSP7, ZHX2, PHLPP1, IST1, CREBBP, PNN, NOL11, EIF4A3, CEACAM5, ZBTB11, VGLL4, ABAT, FHL2, NUP62, ZCCHC2, GOLGA8H, SCAND1,
TRIAP1, MACF1, CD93, MAPKAPK2, SOX9, ZMYM2, DACT1, TXLNA, KAZN, PHF20, PEG3, SPATA2L, ABCF3, DUSP4, KLF10, CTR9, FASTKD5, PDLIM3, MRPS30, TMX4, HMGCS1, HSPH1, BCL10, JMJD6, RGS2,
MYL1, DLK1, UGT2B17, PDZK1, IGF2BP2, ZNF512B, NRIP1, IRS2, GAS2, RNPS1, KLHL41, KHDC4, NPEPPS, COMP, SACS, MB, SESN1, CHERP, USP1, RAPGEF2, TNFRSF10B, GAS1, COASY, HMOX1, KCNK1,
PLAGL2, EIF4ENIF1, NOTCH2, CHEK2, RPS4Y1, SH3BP4, GPSM2, VEZF1, YTHDF3, JUND, SPEN, MARCKS, BLCAP, ATMIN, HSPB8, CEBPB, NXT1, CDC20, EAPP, MRPS2, ATP2A2, MAT2A, LONP2, SLC25A32, PTPRE,
SLC16A1, YTHDF1, EEIG1, TOB2, WDR43, CEACAM1, ADAMTS5, TFF1, PTGIS, SAMD4A, TNNC2, ASNSD1, ZNF185, PROM1, OXA1L, SLC46A3, FOSL1, TDG, SLC19A2, SAV1, VPS4B, SLC30A1, NACC2, AKAP8, TFAP2C,
UBE2C, NCAM1, FCGBP, PLAC8, MYH3, WDR82, AMD1, MAPK6, BAG3, ADNP, ZCCHC8, CDCA4, RAP2B, PTX3, SPINK4, CDV3, KLHL21, CAPN6, ACBD3, SPOCK1, USP22, F5, CANT1, DAPK1, SMPX,
MYBPC1, TFF2, CASP2, PDLIM5, ERG, RHOF, AGT, HOXA10, MYB, ETNPPL, KRT14, FAM222B, NNMT, NXF1, CA2, TLE1, TTN, ACTA1, SLC39A14, RBM15, TSPYL5, RBM25, NAV2, RREB1, SERPINB4,
VAPA, AOC1, TUBB2A, PLXNC1, HOXA5, SMAD1, SCGB2A1, WDR6, ZNF266, ARHGEF3, TIPARP, SS18L1, NDEL1, RRAGC, TSC22D2, KIAA0232, SNRK, IER5, ACAA1, FOXJ3, LIPG, MYO5C, AHNAK, YTHDC1, PPRC1,
PI3, SFPQ, LPIN1, RAE1, CRABP2, CSK, TSPYL4, BGN, SEC24B, NPAS2, UGT2B15, DNAJB1, RNF138, HNRNPA1, STAU1, KEAP1, KBTBD11, WEE1, TOMM70, SLC25A44, BBOX1, NCOA6, CAB39, ATP1B1
